# Ixazomib_HS-578T

Organism: Homo sapiens
Source: Harmonizome dataset Tahoe Therapeutics Tahoe 100M Perturbation Atlas
Set type: drug perturbation
Association: gene-drug perturbation associations by differential expression of gene following drug perturbation
Measurement: gene expression by RNA-seq

Ixazomib perturbation in HS-578T cell line (Tahoe Therapeutics)

Increased expression (100):
- CDH13 (cadherin 13)
- COL6A3 (collagen type VI alpha 3 chain)
- VEGFA (vascular endothelial growth factor A)
- FNDC3B (fibronectin type III domain containing 3B)
- NDRG1 (N-myc downstream regulated 1)
- SPOCK1 (SPARC (osteonectin), cwcv and kazal like domains proteoglycan 1)
- TGFBI (transforming growth factor beta induced)
- TRIO (trio Rho guanine nucleotide exchange factor)
- HIVEP2 (HIVEP zinc finger 2)
- PLOD2 (procollagen-lysine,2-oxoglutarate 5-dioxygenase 2)
- CADM1 (cell adhesion molecule 1)
- MYH9 (myosin heavy chain 9)
- HSP90B1 (heat shock protein 90 beta family member 1)
- CXCL8 (C-X-C motif chemokine ligand 8)
- LOXL2 (lysyl oxidase like 2)
- JARID2 (jumonji and AT-rich interaction domain containing 2)
- EEF2 (eukaryotic translation elongation factor 2)
- PPP1R15A (protein phosphatase 1 regulatory subunit 15A)
- KCNMA1 (potassium calcium-activated channel subfamily M alpha 1)
- EXT1 (exostosin glycosyltransferase 1)
- PDE10A (phosphodiesterase 10A)
- ZSWIM6 (zinc finger SWIM-type containing 6)
- COL6A1 (collagen type VI alpha 1 chain)
- SLC39A14 (solute carrier family 39 member 14)
- MYO10 (myosin X)
- EGFR (epidermal growth factor receptor)
- RUNX1 (RUNX family transcription factor 1)
- COL5A1 (collagen type V alpha 1 chain)
- ASPH (aspartate beta-hydroxylase)
- CALR (calreticulin)
- SOD2 (superoxide dismutase 2)
- GOLGB1 (golgin B1)
- SPTBN1 (spectrin beta, non-erythrocytic 1)
- NAV2 (neuron navigator 2)
- ALCAM (activated leukocyte cell adhesion molecule)
- UBR5 (ubiquitin protein ligase E3 component n-recognin 5)
- PTK2 (protein tyrosine kinase 2)
- PLEC (plectin)
- DPYSL2 (dihydropyrimidinase like 2)
- NALF1 (NALCN channel auxiliary factor 1)
- PICALM (phosphatidylinositol binding clathrin assembly protein)
- AGAP1 (ArfGAP with GTPase domain, ankyrin repeat and PH domain 1)
- GBE1 (1,4-alpha-glucan branching enzyme 1)
- CTNNA1 (catenin alpha 1)
- NAV1 (neuron navigator 1)
- MGAT5 (alpha-1,6-mannosylglycoprotein 6-beta-N-acetylglucosaminyltransferase)
- APP (amyloid beta precursor protein)
- ASAP1 (ArfGAP with SH3 domain, ankyrin repeat and PH domain 1)
- LPP (LIM domain containing preferred translocation partner in lipoma)
- ST3GAL1 (ST3 beta-galactoside alpha-2,3-sialyltransferase 1)
- BNIP3L (BCL2 interacting protein 3 like)
- NFE2L1 (NFE2 like bZIP transcription factor 1)
- ANKRD11 (ankyrin repeat domain 11)
- RND3 (Rho family GTPase 3)
- FMNL2 (formin like 2)
- MACF1 (microtubule actin crosslinking factor 1)
- RABGEF1 (RAB guanine nucleotide exchange factor 1)
- CD44 (CD44 molecule (IN blood group))
- ARRDC3 (arrestin domain containing 3)
- ATXN1 (ataxin 1)
- TNS1 (tensin 1)
- PTPRG (protein tyrosine phosphatase receptor type G)
- COL7A1 (collagen type VII alpha 1 chain)
- EFNA5 (ephrin A5)
- PGM3 (phosphoglucomutase 3)
- HNRNPA2B1 (heterogeneous nuclear ribonucleoprotein A2/B1)
- HYOU1 (hypoxia up-regulated 1)
- PDIA5 (protein disulfide isomerase family A member 5)
- SLC5A3 (solute carrier family 5 member 3)
- ACTN1 (actinin alpha 1)
- NOTCH2 (notch receptor 2)
- CCNY (cyclin Y)
- TNFAIP3 (TNF alpha induced protein 3)
- RAB2A (RAB2A, member RAS oncogene family)
- FLNA (filamin A)
- SHB (SH2 domain containing adaptor protein B)
- NEDD4L (NEDD4 like E3 ubiquitin protein ligase)
- PDIA6 (protein disulfide isomerase family A member 6)
- PTPRM (protein tyrosine phosphatase receptor type M)
- HDAC9 (histone deacetylase 9)
- MRTFA (myocardin related transcription factor A)
- NKAIN3 (sodium/potassium transporting ATPase interacting 3)
- PPP3CC (protein phosphatase 3 catalytic subunit gamma)
- SFPQ (splicing factor proline and glutamine rich)
- MAP4K4 (mitogen-activated protein kinase kinase kinase kinase 4)
- COPA (coat protein complex I subunit alpha)
- HIPK2 (homeodomain interacting protein kinase 2)
- GFPT1 (glutamine--fructose-6-phosphate transaminase 1)
- COL6A2 (collagen type VI alpha 2 chain)
- SIK3 (SIK family kinase 3)
- XPOT (exportin for tRNA)
- HSPA9 (heat shock protein family A (Hsp70) member 9)
- SQSTM1 (sequestosome 1)
- DNAJC3 (DnaJ heat shock protein family (Hsp40) member C3)
- ITPR1 (inositol 1,4,5-trisphosphate receptor type 1)
- GLS2 (glutaminase 2)
- FGFR1 (fibroblast growth factor receptor 1)
- FTH1 (ferritin heavy chain 1)
- HOOK2 (hook microtubule tethering protein 2)
- LAMC1 (laminin subunit gamma 1)

Decreased expression (100):
- COL1A1 (collagen type I alpha 1 chain)
- VIM (vimentin)
- TIMP3 (TIMP metallopeptidase inhibitor 3)
- GAPDH (glyceraldehyde-3-phosphate dehydrogenase)
- MT2A (metallothionein 2A)
- SPARC (secreted protein acidic and cysteine rich)
- FTL (ferritin light chain)
- TMSB10 (thymosin beta 10)
- FN1 (fibronectin 1)
- TPM4 (tropomyosin 4)
- PSD3 (pleckstrin and Sec7 domain containing 3)
- TFPI (tissue factor pathway inhibitor)
- COL1A2 (collagen type I alpha 2 chain)
- ADAMTS6 (ADAM metallopeptidase with thrombospondin type 1 motif 6)
- PABPC1 (poly(A) binding protein cytoplasmic 1)
- PTMA (prothymosin alpha)
- TM4SF1 (transmembrane 4 L six family member 1)
- DPYD (dihydropyrimidine dehydrogenase)
- PIEZO2 (piezo type mechanosensitive ion channel component 2)
- EGR1 (early growth response 1)
- STC1 (stanniocalcin 1)
- LMAN1 (lectin, mannose binding 1)
- CAVIN1 (caveolae associated protein 1)
- MAP1B (microtubule associated protein 1B)
- ACTG1 (actin gamma 1)
- TOP2A (DNA topoisomerase II alpha)
- POSTN (periostin)
- MT1X (metallothionein 1X)
- EIF1 (eukaryotic translation initiation factor 1)
- RPL35A (ribosomal protein L35a)
- UQCRB (ubiquinol-cytochrome c reductase binding protein)
- S100A6 (S100 calcium binding protein A6)
- SCD (stearoyl-CoA desaturase)
- HLA-B (major histocompatibility complex, class I, B)
- IGFBP7 (insulin like growth factor binding protein 7)
- VCAN (versican)
- APOLD1 (apolipoprotein L domain containing 1)
- ANTXR2 (ANTXR cell adhesion molecule 2)
- LIMA1 (LIM domain and actin binding 1)
- PALLD (palladin, cytoskeletal associated protein)
- ZBTB20 (zinc finger and BTB domain containing 20)
- TIMP1 (TIMP metallopeptidase inhibitor 1)
- NREP (neuronal regeneration related protein)
- TMEM158 (transmembrane protein 158)
- RPS19 (ribosomal protein S19)
- HMGA2 (high mobility group AT-hook 2)
- ENO1 (enolase 1)
- EBF1 (EBF transcription factor 1)
- EHD2 (EH domain containing 2)
- IGFBP3 (insulin like growth factor binding protein 3)
- PFN1 (profilin 1)
- ARL6IP1 (ARL6 interacting reticulophagy regulator 1)
- S100A9 (S100 calcium binding protein A9)
- PKM (pyruvate kinase M1/2)
- RPL30 (ribosomal protein L30)
- SERPINE1 (serpin family E member 1)
- ATP13A3 (ATPase 13A3)
- CAV1 (caveolin 1)
- CALD1 (caldesmon 1)
- CSGALNACT1 (chondroitin sulfate N-acetylgalactosaminyltransferase 1)
- WASF2 (WASP family member 2)
- RPLP2 (ribosomal protein lateral stalk subunit P2)
- CENPE (centromere protein E)
- CENPF (centromere protein F)
- RPS5 (ribosomal protein S5)
- RPL11 (ribosomal protein L11)
- LOX (lysyl oxidase)
- ITGA5 (integrin subunit alpha 5)
- H1-0 (H1.0 linker histone)
- RNF220 (ring finger protein 220)
- RPS8 (ribosomal protein S8)
- PLAUR (plasminogen activator, urokinase receptor)
- B2M (beta-2-microglobulin)
- TPI1 (triosephosphate isomerase 1)
- DSTN (destrin, actin depolymerizing factor)
- CAP1 (cyclase associated actin cytoskeleton regulatory protein 1)
- RPL19 (ribosomal protein L19)
- FRMD4A (FERM domain containing 4A)
- LMNA (lamin A/C)
- PDE4D (phosphodiesterase 4D)
- SULF1 (sulfatase 1)
- NUCKS1 (nuclear casein kinase and cyclin dependent kinase substrate 1)
- CALM1 (calmodulin 1)
- SERPINE2 (serpin family E member 2)
- THY1 (Thy-1 cell surface antigen)
- IGFBP5 (insulin like growth factor binding protein 5)
- RPL37A (ribosomal protein L37a)
- LGALS1 (galectin 1)
- PRR11 (proline rich 11)
- PHLDB2 (pleckstrin homology like domain family B member 2)
- INSIG1 (insulin induced gene 1)
- TRPS1 (transcriptional repressor GATA binding 1)
- MYL12A (myosin light chain 12A)
- IFITM3 (interferon induced transmembrane protein 3)
- DPYSL3 (dihydropyrimidinase like 3)
- RFX8 (regulatory factor X8)
- TUBB (tubulin beta class I)
- CCDC80 (coiled-coil domain containing 80)
- MARCKS (myristoylated alanine rich protein kinase C substrate)
- NPEPPS (aminopeptidase puromycin sensitive)
